# Gspt1 Phenotypically Heterobifunctional Phthalimide GSE108763 2

Organism: Homo sapiens
Source: Enrichr library RNAseq Automatic GEO Signatures Human
Set type: genes differentially expressed between conditions of a GEO RNA-seq study

Up-regulated or higher (250):
AARS1 EDEM1 PDCD4 RBM5 DHCR7 GOT1 NUDT16L1 ZFAND1 RPL31 TUBA1A ADAM33 IGBP1 RGPD5 LYST DCAF8 AACS PGM2L1 EVI2A EXOC7 INSIG1 ING4 STX16 GSDMB TBC1D17 SERINC1
OGA CPNE1 EIF1 CARS1 ATP5F1A CTDSP2 CTC-575D19.1 PILRB CLK1 ACTG1 QPRT GBA2 NBR1 LASP1 HDAC6 MTRNR2L1 HBP1 RPS3A RPL34 RGPD2 PHGDH TMEM59 SUMF2 ASNS SCD
ABAT SRGN XRN1 BRD8 ZER1 RAG2 PTK7 ARL6IP5 SPNS3 SPON2 PSAT1 RPL13A CD1E CBS ACTR1B ATF4 GARS1 MAP1A MVD RPL32P29 PCTP RPS21 IFIT2 STAT2 TRAPPC8
RAG1 EIF3L IDH1 MARCHF8 RFX5 RPS14 PSKH1 RPL10 VPS39 RIPOR2 PCK2 PITPNM2 SH3TC1 ALDH6A1 MAGED2 COG4 PCMTD2 RTP4 RECQL5 UBXN1 ACSF2 CLCN7 RAB5B ZSWIM8 ERG28
ARL2BP FCGBP SAT1 DHCR24 WASHC2C SERINC3 MR1 MFAP4 CLIP3 NCKAP1L ADGRG1 BAZ2A BMF RAB4B GOLGB1 CALCOCO1 FLRT3 GBP1 RTP5 PCYT2 PNRC1 NIPAL3 TFDP2 IRAG2 YPEL5
SLC7A11 WASHC2A C15orf40 YARS1 RETREG2 DHRS7 STK38L VLDLR SURF1 CYP51A1 CLK4 IL10RB BTG2 VPS33A SREBF2 LDLR ORMDL3 ITK ACAT2 RPS18 C6orf89 CSNK1D TECPR1 CD46 DYRK1B
DNHD1 STAT4 GIMAP2 KDM4A PLA2G6 EEF2 CMTR1 EEF1A1 C2orf68 ATOSA ZNF322 HMGCR IP6K2 FADS1 MARS1 RPL29 MKRN1 MSMO1 SLC43A2 LINC03040 FDPS PRDM16 OAS2 HMGCS1 TREML2
PBXIP1 CCNL2 ARPP21 MVK PARP10 FADS2 CCNG2 CYFIP2 ASS1 CYP4V2 GTF2IP4 RIMS3 MAGED1 METTL3 MTHFR UBE2H VAT1 BAK1 TAX1BP1 ENTPD4 PIK3R3 SLC25A1 PAFAH2 SCRN1 FDFT1
PEX6 SLC25A3 ABTB1 TBCD TMUB2 LETMD1 TRANK1 PDE4D MXD4 ARHGAP23 KLHL24 UCP2 CLIC4 SMIM14 CCDC92 TRPC4AP D2HGDH IDI1 GABARAP JMJD7-PLA2G4B UBXN6 UBA7 TP53INP1 SLFN5 MMAB
ATG2A CCNG1 RETREG3 OPTN KLC4 GRN RAB37 SPINT2 ACSS2 LSS H1-0 COASY ITGAL TSC22D1 RPS29 DDX60L RPL3 SAMD9L CXorf38 PLIN3 SESN3 SNX17 IFIT1 RGPD1 TM7SF2

Down-regulated or lower (250):
ABCA1, ABCG1, AC243587.1, ADGRA3, AEN, AHSA1, AKAP1, ALYREF, AMD1, ARHGDIA, ARHGEF2, ATAD2, ATAD3A, ATP2A2, BAZ1B, BCLAF1, BEND3, BLM, BRI3BP, BRIX1, C19orf48P, C4orf46, CALR, CAMK4, CANX,
CBX2, CCDC86, CCND3, CCNE2, CCT5, CDC25A, CDC45, CDC6, CDCA5, CDCA7L, CDK2AP2, CDT1, CENPV, CHAF1A, CHAF1B, CHEK1, CHORDC1, CLN6, CLSPN, COLGALT1, CPSF6, CSE1L, CTPS1, DDX11, DDX21,
DEK, DHFR, DHX9, DKC1, DNAJA1, DNAJB11, DNAJC3, DONSON, DSCC1, DTL, E2F1, E2F2, E2F7, EIF4G1, ENO1, EPOP, ESYT2, EVL, EXO1, EZH2, FABP5, FABP5P7, FAM111B, FARSB, FEN1,
FKBP4, FUS, GALNT6, GATAD2A, GINS1, GINS2, GINS3, GMPS, GNL3, GNPNAT1, HDAC5, HELLS, HERPUD1, HES1, HK2, HMGA1, HMGB1P5, HMGN2P5, HNRNPA2B1, HNRNPAB, HNRNPD, HNRNPDL, HNRNPF, HNRNPU, HSP90AA1,
HSP90AB1, HSP90B1, HSPA1B, HSPA5, HSPA8, HSPD1, HSPE1, HSPH1, HYOU1, IPO5, ITM2A, ITPRIPL1, IVNS1ABP, JPT2, LDHA, LEF1, LMNB1, LRP8, MANF, MAT2A, MCM10, MCM2, MCM3, MCM4, MCM5,
MCM7, MCMBP, MICAL1, MRPS6, MRTO4, MSH6, MTCO1P40, MTHFD1, MTMR4, MYB, MYBL2, MYC, MYO19, NAA50, NAF1, NASP, NME1, NOLC1, NOP14, NOP56, NOP58, NPM1, NUCLEOLIN, NUP153, NUP50,
NUP62, ODC1, ORC1, PA2G4, PAICS, PCNA, PDIA3, PDIA4, PDIA6, PFKP, PM20D2, PNP, POP7, PPAT, PPIB, PPIF, PPP1R16B, PRPS2, PSIP1, PSMG1, PTK2B, PTMA, PUS7, RAD51, RANBP1,
RASGRP2, RB1, RBM14, RFC2, RFC3, RIF1, RP11-466H18.1, RP11-641D5.1, RRM1, RRM2, RRP1B, RRP7A, RRS1, RUNX1, SACS, SDF2L1, SERBP1, SIX6, SKP2, SLBP, SLC16A1, SLC19A1, SLC20A1, SLC25A37, SLC29A1,
SLC39A14, SLC43A3, SLCO4A1, SLFN11, SRM, SRSF1, SRSF2, SRSF3, SRSF7, STAT5A, STIP1, STT3B, SUPT16H, TAGLN2, TCF3, TFDP1, TFRC, TMEM106C, TMEM109, TMEM201, TMEM97, TNFRSF8, TOMM40, TOMM5, TONSL,
TOX, TPI1, TRA2B, TRBC2, TSR1, TTLL12, TUBA1B, TYMS, UBE2J1, UHRF1, UNG, USP1, USP7, VAV3, WDR3, WDR43, WDR76, WEE1, XBP1, XRCC2, XRCC3, YBX1, YBX3, YWHAH, ZNF367

Study: GSE108763
